Set: exisulind-314
Species: Homo sapiens
Database: Harmonizome dataset CMAP Signatures of Differentially Expressed Genes for Small Molecules
Set type: small molecule perturbation
Association: gene-small molecule associations by differential expression of gene following small molecule perturbation
Measurement: gene expression by microarray

Increased expression (100):
- GFAP (glial fibrillary acidic protein)
- RUNDC3A (RUN domain containing 3A)
- PIEZO2 (piezo type mechanosensitive ion channel component 2)
- STX2 (syntaxin 2)
- ALDH3B2 (aldehyde dehydrogenase 3 family member B2)
- FGR (FGR proto-oncogene, Src family tyrosine kinase)
- MAPK8 (mitogen-activated protein kinase 8)
- CADM3 (cell adhesion molecule 3)
- PRKD3 (protein kinase D3)
- ADGRL3 (adhesion G protein-coupled receptor L3)
- STARD8 (StAR related lipid transfer domain containing 8)
- FRMPD1 (FERM and PDZ domain containing 1)
- SFTPB (surfactant protein B)
- MAST2 (microtubule associated serine/threonine kinase 2)
- OLFML2A (olfactomedin like 2A)
- TRIL (TLR4 interactor with leucine rich repeats)
- ITPKB (inositol-trisphosphate 3-kinase B)
- LIAS (lipoic acid synthetase)
- HTN1 (histatin 1)
- TMEM161A (transmembrane protein 161A)
- KCTD13 (potassium channel tetramerization domain containing 13)
- ZNF460 (zinc finger protein 460)
- ITFG2 (integrin alpha FG-GAP repeat containing 2)
- TRIB2 (tribbles pseudokinase 2)
- NR2C1 (nuclear receptor subfamily 2 group C member 1)
- SHFL (shiftless antiviral inhibitor of ribosomal frameshifting)
- CDC25A (cell division cycle 25A)
- VARS1 (valyl-tRNA synthetase 1)
- SPTBN1 (spectrin beta, non-erythrocytic 1)
- LUZP1 (leucine zipper protein 1)
- PDE4DIP (phosphodiesterase 4D interacting protein)
- ATP11A (ATPase phospholipid transporting 11A)
- NMNAT2 (nicotinamide nucleotide adenylyltransferase 2)
- ADD2 (adducin 2)
- CA11 (carbonic anhydrase 11 (inactive))
- USP48 (ubiquitin specific peptidase 48)
- TTLL4 (tubulin tyrosine ligase like 4)
- MXRA5 (matrix remodeling associated 5)
- SYNGR1 (synaptogyrin 1)
- FAT2 (FAT atypical cadherin 2)
- CHRM4 (cholinergic receptor muscarinic 4)
- GNA14 (G protein subunit alpha 14)
- IL17A (interleukin 17A)
- IL36RN (interleukin 36 receptor antagonist)
- LINC03124 (long independently transcribed non-coding RNA 3124)
- ANK1 (ankyrin 1)
- SPEG (striated muscle enriched protein kinase)
- FCAR (Fc alpha receptor)
- TIMP3 (TIMP metallopeptidase inhibitor 3)
- ESR2 (estrogen receptor 2)
- DENND3 (DENN domain containing 3)
- ALDH1A2 (aldehyde dehydrogenase 1 family member A2)
- TEDC2 (tubulin epsilon and delta complex 2)
- CARD9 (caspase recruitment domain family member 9)
- SBNO2 (strawberry notch homolog 2)
- DGCR5 (DiGeorge syndrome critical region gene 5)
- CYP2D6 (cytochrome P450 family 2 subfamily D member 6 (gene/pseudogene))
- CYP2E1 (cytochrome P450 family 2 subfamily E member 1)
- ARSA (arylsulfatase A)
- PAPPA (pappalysin 1)
- KLHL22 (kelch like family member 22)
- FBXO38 (F-box protein 38)
- TNFAIP6 (TNF alpha induced protein 6)
- TNF (tumor necrosis factor)
- PIK3CD (phosphatidylinositol-4,5-bisphosphate 3-kinase catalytic subunit delta)
- SUSD4 (sushi domain containing 4)
- ORC4 (origin recognition complex subunit 4)
- LRCH1 (leucine rich repeats and calponin homology domain containing 1)
- IL1RN (interleukin 1 receptor antagonist)
- GAS7 (growth arrest specific 7)
- ST7L (suppression of tumorigenicity 7 like)
- LTBP4 (latent transforming growth factor beta binding protein 4)
- BCL6 (BCL6 transcription repressor)
- PRDM14 (PR/SET domain 14)
- TAF1C (TATA-box binding protein associated factor, RNA polymerase I subunit C)
- GAPDHS (glyceraldehyde-3-phosphate dehydrogenase, spermatogenic)
- ADAMTS2 (ADAM metallopeptidase with thrombospondin type 1 motif 2)
- DIXDC1 (DIX domain containing 1)
- P2RX7 (purinergic receptor P2X 7)
- CASP10 (caspase 10)
- FBXW10B (F-box and WD repeat domain containing 10B)
- TINAGL1 (tubulointerstitial nephritis antigen like 1)
- SERPINE1 (serpin family E member 1)
- CBL (Cbl proto-oncogene)
- DST (dystonin)
- HOXD13 (homeobox D13)
- TGM4 (transglutaminase 4)
- RND2 (Rho family GTPase 2)
- CYP19A1 (cytochrome P450 family 19 subfamily A member 1)
- ABLIM3 (actin binding LIM protein family member 3)
- LOC51145
- NCOA2 (nuclear receptor coactivator 2)
- GNLY (granulysin)
- SMO (smoothened, frizzled class receptor)
- NR6A1 (nuclear receptor subfamily 6 group A member 1)
- GDF2 (growth differentiation factor 2)
- KRT5 (keratin 5)
- NPY4R (neuropeptide Y receptor Y4)
- MYL1 (myosin light chain 1)
- NRP1 (neuropilin 1)

Decreased expression (95):
AAAS, ALPK1, ALX3, AP4M1, APBA1, APOH, AQP8, ARHGEF17, ARHGEF6, BTBD2, CA7, CAV3, CCDC87, CD5, CD79A, CDADC1, CDK3, CHODL, CHST12, CPB2, CST5, CTLA4, CUBN, CYP26A1, CYP2B7P,
DAGLA, DGKG, DOK3, DYSF, EPX, EVPL, FLRT1, GAS8-AS1, GATA6, GLT8D2, GPR19, HGSNAT, HOXB9, HPX, IFIT1, IHH, IL6, ITGA8, KDM8, KIFC3, KLK7, KRT75, MEF2D, MFSD11, MPZ,
MS4A12, MYH13, NIPAL2, PDCD1, PIP, PLA2G2A, PNMT, POLD4, PRSS2, PTK6, PTPRT, PXDC1, RASL12, RDH8, RGSL1, RNF141, RPH3A, RPL10L, RSPH6A, S100A3, SCGN, SLC39A2, SLC6A5, SLC8B1, SNCB,
SNX10, SOX21, SPINK1, SYN1, TK1, TMEM209, TMPRSS6, TNFSF13, TNNC2, TRAF2, TSHZ2, TSSC4, TTR, UNC93B1, WASHC3, WNT10B, WNT2, ZC4H2, ZNF358, ZNF536
